# Twist1 OE mouse GSE50002 sample 1077

Organism: Mus musculus
Source: Enrichr library Gene Perturbations from GEO
Set type: genes differentially expressed after knockdown, knockout, mutation or overexpression of the named gene
Resource: http://www.ncbi.nlm.nih.gov/geo/

Up-regulated or higher (355):
1700049E17Rik1, 6330407A03Rik, 9130008F23Rik, AB010352, Acvr2a, Adamts9, Adamtsl5, Adar, Adhfe1, Adra1b, AI607873, Akap12, Aldh2, Aloxe3, Amotl2, Ankrd1, Ankrd12, Ap4e1, Apobec1, Apof, Apol9b, Aqp11, Arhgdig, Arhgef12, Asb5,
Atp10a, Atp6ap2, Atp6v1b2, Axl, B330016D10Rik, B4galt5, BB287469, Bbs4, BC005685, Bst2, Btbd2, Btg2, C030016D13Rik, C1galt1c1, C730037M02Rik, C77370, Caap1, Casp12, Castor2, Cavin2, Ccl5, Ccn1, Ccn2, Ccnb3, Cd52,
Cemip2, Cenpw, Cfap300, Cfap69, Chordc1, Chpt1, Chst15, Cldn9, Clec2d, Cmtm3, Cpap, Creg1, Cripto, Cry1, Crygb, Csprs, Csrnp1, Cstf3, Cth, Ctla2a, Ctso, Cttnbp2nl, Cyp2c55, Cyp2d10, Cyp2d11,
Cypt2, Dclre1c, Ddx24, Ddx60, Dennd5a, Depp1, Dgka, Dlx2, Dnaaf9, Dtx3l, Dusp1, Dusp10, Dusp6, Edem2, Lbp, Eid1, Eid3, Eif2ak2, Erap1, F2rl1, F630048H11Rik, Fam110c, Fam13b, Fam171b, Fcf1,
Fgb, Flvcr2, Fmo3, Folh1, Frmd5, Fxr2, Gadd45a, Galm, Garnl3, Gata3os, Gata6, Gbp11, Gbp2, Gbp3, Gbp6, Gbp7, Gch1, Gdap10, Gdpd1, Ghr, Gm12888, Gm8267, Gpnmb, Gpr75, Grn,
Gtf3c6, Gzf1, H2-T10, H2bc4, Hbegf, Helz2, Herc6, Hexa, Hexim1, Hint3, Hmgn5, Hoxb8, Hsd3b5, Hsf2, Id1, Ifi202b, Ifi203, Ifi205, Ifi211, Ifi27, Ifi27l2a, Ifi35, Ifi44, Ifi47, Ifit1,
Ifit1bl2, Ifit2, Ifit3, Ifit3b, Ifitm3, Ift74, Iigp1b, Iigp1c, Il22b, Irf7, Irf9, Irgm1, Irgm2, Isg15, Itm2b, Kcnip3, Kctd12b, Khk, Kif1b, Large2, Lats2, Lcn2, Lgals3bp, Lgals8, Lgals9,
Lgr4, Lman2l, Ly75, Maff, Magi2, Man2a2, Map2, Mblac2, Mcam, Mfap1b, Mfsd11, Mga, Mir186, Mir19a, Mitd1, Mllt11, Mme, Mmp19, Mov10, Mx1, Mx2, Mybl1, Nmi, Nabp1, Ndufb2,
Ndufs4, Nectin2, Nedd9, Nfat5, Myc, Nrsn1, Nuak1, Oas1a, Oas1b, Oas1c, Oas2, Oas3, Oasl1, Oasl2, Odf2l, Ogfr, Olfr908, Opn3, Id3, Or2y7, Or5b109, Or5d39, Or5t15, Os9, Otud1,
P4ha2, Parp14, Parp8, Pate14, Pcx, Pdcd4, Pfkfb3, Phf11d, Pitpnc1, Plec, Plk3, Plpp3, Plscr2, Pml, Pnpt1, Polr3f, Prkar2b, Prmt2ip, Psmb8, Psme2b, Ptges, Pwwp3b, Qtman, Rab17, Rab3il1,
Rasd1, Rbpms2, Rfesd, Rigi, Rassf4, Rnd3, Rnf19b, Rnf213, Rnf24, Rorc, Rps21, Rsad2, Rtp4, S100a3, Samd9l, Scarb2, Scarna13, Scarna17, Sec11c, Selenbp1, Selenbp2, Selenon, Serinc4, Serpinb9, Serpinf1,
Sgms2, Slc30a4, Slc35e3, Slc41a2, Slfn8, Snora19, Snord38a, Snord47, Snord52, Snord53, Snord87, Soat1, Sos2, Sox12, Sp100, Sp140, Sp140l2, Spink8, Spo11, Spty2d1, Sqor, Stat1, Stat2, Stk40, Sult1e1,
Syde2, Syne2, Tagln, Tap1, Tapbp, Tas2r143, Tax1bp3, Tcp11x2, Tcta, Tdrd7, Tent5a, Tent5d, Tgtp1, Tlr3, Tmem132c, Tmem81, Tmx4, Tnfsf10, Tomm5, Tor1aip2, Tor3a, Trafd1, Trib1, Trim14, Trim21,
Trim25, Trim30a, Tspan1, Ttc7b, Tubb2b, Tut4, Txndc16, Ube2l6, Ube2w, Ugcg, Usp11, Usp18, Vat1, Vmn1r178, Vmn1r76, Vwa5a, Xaf1, Zbtb1, Zbtb26, Zc3h12c, Zfp420, Zfp608, Zfp626, Zfp758, Zfp935,
Zfp942, Zfp944, Zfp983, Znfx1, Znhit6

Down-regulated or lower (245):
Herpud1, Vdr, Mustn1, Or4a79, Rel, Olfml3, Sec13, Nfkbiz, Rarres1, Fhip1a, P4ha3, Padi6, Pnrc1, Mir23a, A530064D06RIK, Arhgef10, Adprh, Slurp1, Lpin1, Bst1, Snord118, Trmt112, Drc2, Cftr, Vpreb1a,
Tfpi, Klk8, Dnajb9, Slc7a11, Crtc1, Rab15, Krt78, Sardh, Cxcl15, Fam171a2, Pam, Mrgprb4, Steap4, Lhpp, Anxa8, Tnfrsf23, Bscl2, Hira, Dctpp1, Or9g8, Fzd7, Krt79, Ppbp, S100a16, Cxcl1,
F3, Mast3, Hoxc8, Serpinb13, Rbm47, Nrg3, Elmod1, Itih2, Or51a25, Asb17, Ddx19a, Ubald1, Krt19, Hmgcs1, Cd14, Bmpr1b, Gja1, Angptl2, Ogn, Steap3, Spp1, Wfdc6a, Scamp5, Sparc, Irf1,
Vill, Idh1, Srl, Adgrf4, Mup5, Efna1, Fbln2, Arg1, Med27, Tmem40, Snord35b, Cd24a, Or5b116, Or10al2, Cbr2, Hoxc5, Txnip, Havcr2, Adgra1, Chid1, Mgp, Anpep, Tnnt2, Zfp469, Or2ak7,
Lsm4, Aldh1a3, Cps1, Nfkbia, Mir27a, Or4c127, Snora44, Gnpda2, Bcl3, Dhcr7, S100a4, Krt4, Cck, Wdr83os, Pik3ip1, Rsl1, Klk1b9, Gusb, Ephx1, Xlr, Adam22, Phlda1, Fnta, Il33, Sulf2,
Krt23, Sdc3, Tprg1l, Dap, Snora31, Cbr1, Klhl24, Tfap4, H2-M1, Msrb2, Serping1, Capg, Tnfaip3, H2ac4, Cyp51, Cxcl5, Ccdc124, Gm839, Mir196a-2, Mettl27, Nudt11, Gins2, Elf3, Lncpint, Mvd,
Ehf, Krt15, Lamb3, Isyna1, Ugt1a10, Endod1, Eif1ad15, Ecm1, Fcamr, AA986860, Nr4a2, Dhcr24, Ier3, Ing2, Fosb, Postn, Ptk2b, Snord61, Aldoc, Pls3, H2-M9, Mir181b-1, Nudt10, Stfa1, Mab21l4,
Bmf, Tmed9, Idi1, Snx7, Klf10, Lgr6, Fxyd5, Mirlet7c-2, 3830403N18Rik, Bcat1, Gnb4, Itga5, Gpd1, Krt6b, Sting1, Tmem100, Naa60, Dars2, Mageb4, Cxcl2, Zfp750, Rnu1b6, Igsf11, Scgb1a1, Anapc15,
Krt14, Krt17, Ranbp17, Adam8, Vmn2r9, Nsun3, Timp1, Krt13, Ak5, Sell, Cpn1, Igfbp5, Gpx1, Cd9, Npy, Dpep1, Ppp1r1b, Slc35e1, Msmo1, Tcl1b2, Zfp882, Edn1, Ddit4, Irs1, Npnt,
Slc38a4, Smim11, Krtap4-1, Tuba3b, Sbsn, Eif5a2, Dcps, Nfkbid, Cd209c, Tmem185b, Cdcp3, Art2b, Slc25a1, Tsnax, Adam26b, Coq3, Gpc1, Syt11, H1f1, Pparg

Study: GSE50002
